Oligonucleotides study used, PMC6562827 (Table1)
Homo sapiens, Enrichr library Table Mining of CRISPR Studies

Study: PMC6562827
Set type: hits from tables of published CRISPR screens

Genes (18):
FOXA2, APOA1, GAPDH, TFAP2C, PRAME, DNMT3B, EOMES, APOA2, DPPA3, LIN28A, PRDM1, GDF3, AFP, ID3, ID1, PRDM14, LEFTY1, SOX17
